CWF19L1
Homo sapiens, CM4AI KOLF21J CRISPRi Gene Perturbation Atlas, Harmonizome

Up-regulated genes (249):
LOC114841035, GATA6, CD14, EVPLL, GPR22, OR2D3, LGALS8, PCDHA2, SNTN, KIAA0586, TCOF1, KCNH3, TACR2, CSNK2A3, ARAP2, DDX60, MUC22, ATP2B4, IBTK, MTPAP, ANKRD55, KCNA6, PFDN4, PRSS55, ACKR1,
PPP1R14D, TMEM176A, RTN4RL1, ITGB2, PLA1A, GDPD2, PIGZ, LOC124909439, ZNF606, PLPP1, RPL26L1, MPL, PRDM12, TUBA3D, GJB5, SMIM19, KCNK2, NLRP10, SCNN1B, SIK2, PTPRQ, FKRP, EOLA1, CLDN5, EVI2A,
CGB7, GATA5, SHOX2, KLK11, SIK1, GDPD3, PCDHB6, WEE2, MORC1, INTS9, QPCT, OC90, SIX2, ICA1, FAM222B, CIMAP1B, CWH43, RIMBP3C, SPDEF, CLUL1, CNGA4, KCNA5, FHIP1A, IRF7, OR4D1,
SPEGNB, C22orf42, ZNF718, GBA3, NPIPA6, TMEM238L, VWA7, SPDYE11, LCAT, GLG1, HSD3B7, SPARC, UNC13C, PKHD1L1, SCLT1, WFDC9, BTBD16, HRH3, PDYN, CSTA, VPS37A, ANKRD53, ACER1, TNNI2, PRAP1,
FBXO47, TMPRSS6, ERFE, GZMM, STX8, NRIP3, DSE, ACTL8, ZNF687, INHBB, GKAP1, CALHM2, GASK1B, RREB1, PLA2G2C, LCN10, CLDN14, CD244, DQX1, IRX3, SLC25A34, PTCD1, INTU, NLRP6, H2BK1,
CCDC81, AMOTL1, CIDEC, TMC8, SLC37A2, LRRC38, HEY1, CIMAP1D, CD300LG, NLRP1, PNMA8B, TRIAP1, FGF21, CD1D, HBZ, EIF3B, EVC2, IFNGR1, CRYBA1, PGBD4, PTGER2, COX6A2, MRM1, GATA3, TULP3,
RPL23, ANKRD65, ZNF556, FAM217B, PCDHGA7, RBCK1, MT1X, POU5F2, MSR1, TMPRSS13, CASS4, TMPRSS12, DDI1, HEPN1, ARSF, EDN1, FOXC2, CLEC18A, TRIM55, B3GNT8, ANKRD22, TRAM1L1, CTXND2, KRABD5, P2RY6,
DAO, SWAP70, TRAF3IP3, SLC38A2, NUBPL, FGF8, HNRNPH1, HBG1, ATP8A1, CIMIP2B, VAX2, STX18, ZNF774, EDAR, CPA2, NEU4, PEPD, MAP1LC3C, UNC79, ZNF112, EMILIN1, FATE1, CIT, SLC6A20, BTNL2,
SLC22A25, IL12RB1, C1orf162, TRPC3, KMO, OXGR1, A1CF, SLC13A5, MRC1, CPLX1, KCNE4, LHX3, CDKN2C, PSKH2, LAMP3, HIC1, CLEC9A, ARL5C, OPN1SW, ZNF530, RAB44, CELF6, UBAP1, NPIPB9, CSRP3,
NKTR, RETN, LTB4R2, GRN, ANXA10, TRAK1, CRIP2, SPEM3, GTF3A, ALG9, SHC4, LTB, UBIAD1, SIGLEC15, GJA9, SMR3B, CD70, H2AC13, S100G, NINL, CDKN2B, BCL2A1, DHH, CFAP61
